Gene set: Cisapride-250 mg/kg in Corn Oil-Rat-Intestine-5d
Species: Rattus norvegicus
Database: Enrichr library DrugMatrix
Set type: genes differentially expressed in rat or human cells and tissues after a compound
Resource: https://ntp.niehs.nih.gov/drugmatrix/

Up-regulated or higher (278):
Asic3 RGD1563521 Slpi Mif Pgam1 Snx5 Mrfap1 Ldha Tacr1 Trim27 Tmed9 Arfgap3 Glul Rps8 Pabir1 Ddx24 Arhgap11a Tubb4b Atp5mc3 Tpm2 Gnb1 Swi5 Fcf1 Cfl1 Ergic1
Tprg1l Sec31a Psma5 Capn15 Krt7 Brox Tpt1 Pld2 Eif4g2 Arf4 Cdk11bl1 Dynll1 Uso1 Myh9 Ssr1 Cib1 Enpep Wdr1 Anpep LOC685548 Pcbp1 Tff3 Yars1 Psmd2 Pmp22
Vdac3 Dazap1 Vstm4 Tln1 Clta Glycam1 Sert1 Nsun2 Baat Uqcrh Rps7-ps20 Muc17 Tnf Acaa2 Cdr2 Ddx1 Snx3 Cltc Zfx Kcna2 Nlgn2 Faap24 Slc9a3 Pts Nlrp6
Eif5b-ps1 Ibsp Mgat3 Tomm22 Rps3a Fbl Src Gstp1 Snrpel1 Cdv3l1 Rrm1 Guk1 Dapk1 Fbxo9 Tgoln2 Hadhb Bcas1 Apoo Banf1 Dyrk2 Rbm8a Sec23b Rps6 Hrg Larp4b
Immt Atp5f1a Lzts2 Acta2 Igfbp3 Fabp1 Agrn Dusp2 Ap1ar Nme2 Ghdc Snw1 Fzd5 Trappc1 Nme1 Hmga2 Hdac1 Cldn7 C1qbp Pyroxd2 Aadac Cnn1 Dab2ip Perp Cdh1
Sec11a Cr1l Ccdc126 Rps19 Adora3 Rps15 Enpp3 Serp1 Vdac2 Micos10 Agpat4 Diaph1 Tcp1 Myh11 Stt3b Cpt1a Tm4sf4 Txnip Cdk1 Paxip1 Bzw1 Cops4 Stmn1 Pecr Nufip1
Tmem147 Mrps12 Decr1 Dgat2 Agpat1 Hspa8 Aldh3a2 Ifrd1 Rnps1 Rai14 Kdelr1 Eif3h Ewsr1 Stard7 Mrps5 Nptxr Rpia Tmem51 Hnrnpm Rrp7a Dsp Snrpb Inhbe Mki67 Ptpa
Ube2j2 Rab6a Idh3g Scn4a Cotl1 Hmgb1 Tfg Hmgb2 Asxl1 Trappc13 Ndufs7 Emc2 Srm Psmb9 Uqcrc2 Ppp4r3a Slc16a3 Prc1 Ccs Rpl32 Vps51 Papss1 Rab24 Abcb10 Arid2
Mmp2 Rpl23 Mag Plin3 Copb2 Papss2 Emc3 Ssr2 Akap17a Tmpo Pdlim1 Sars1 Mfge8 Spcs3 Hspa5 Slc35c1 Arl1 Bcap31 Rps11 Tspan8 Acsl3 Cideb Kdelr2 Prodh1 Sparc
Ets2 Gsta2 Fsaf1 Ankrd13c Ybx3 Ivns1abp Sf3b3 Ptcd3 Hnrnpk Eif4a1 Glod5 Zfand6 Tarbp2 Cdc42 Anp32e Chka Rere Numb Ppp2r5c Ldhal1 Tardbp Chst10 Herpud1 Med1 Sctr
Flna Tsen34 Trim28 Ran Apoa1 Hmgn1 Stk10 Timm8a1 Hmox1 Atp6ap2 Popdc2 Gspt1 Rpl29 Cd2bp2 Pcsk7 Hif1a Cdh17 Copa Npm1 Fam120a Lage3 Dnajc9 Dync1li2 Phb2 Ncoa1
Ola1 Rad23b Lgals2

Down-regulated or lower (322):
Abi1, Acads, Ace, Ada, Adh1c, Adh4, Adipor2, Adtrp, Auh, Agpat2, Ak3, Akr1b15, Akr1c14, Akr7a3, Aldh18a1, Amy2-ps2, Anxa1, Arf5, Arg2, Arl6ip5, Atp2b1, Atp5f1d, Atp5mc1, Atp5mc2, Atp5pb,
Atp5po, Atp6v0b, Atp6v0e2, Babam2, Bak1, Bckdk, Bet1, Bri3, Bsg, C13h1orf116, C17h6orf62-ps1, C18h18orf32, C5h1orf210, Ca2, Calml4, Camk1, Camk2n1, Card19, Casp7, Ccdc92, Cd36, Cd74, Cdc50a, Cdhr5, Cdkn1c,
Cela1, Cgref1, Ciao2a, Cisd1, Cldn3, Cldnd1, Clps, Cmbl, Cmc1, Cmpk1, Commd6, Comt, Cope, Coro1b, Cox5a, Cox7b, Coxfa4l3, Cpa1, Cpb1, Cpped1, Crb3, Csrp1, Cth, Ctrl, Ctsc,
Ctss, Cxcl12, Cyb5b, Cycs, Cyp3a18, Cyp3a9, Cyp51, Dapl1, Dcn, Dennd4c, Dgat1, Dpyd, Dstn, Echs1, Eci3, Si, Eef1b2, Ei24, ELA2, Epcam, Ephx2, Espn, Etfb, Exosc4, Fam162a,
Fbp1, Fgf9, Fth1, Fuom, Furin, Gabarap, Gamt, Gclm, Gda, Ggh, Gipc2, Gjb1, Gk, Gp2, Grhpr, Grpel1, H1f0, Hacd2, Hadh, Hand1, Heph, Higd2a, Hopx, Hpgd, Hsd17b2,
Hspe1, Isca1, Itm2c, Jchain, Junb, Khk, Klf5, Pnp, Kti12, Lamp1, Lamp2, Lamtor2, Laptm4b, Ldhd, Lgals3, Litaf, LOC120101643, LOC366772, LOC690109, Ltap1, Lyz2, Macrod1, Maf1, Maob, Mat2b,
Mcrip2, Mdh2, Me1, Med21, Mgat2, Mkrn1, Mpc1, Mpdu1, Mpnd, Mpp1, Mrpl32, Mrpl53, Mrpl9, Mrps23, Mrps33, Msmo1, Muc13, Muc2, Mvd, Ndfip1, Ndrg1, Ndufa5, Ndufb8, Ndufs2, Nfe2l2,
Nqo1, Nr1h3, Nubp1, Nudt4, Nudt7, Otc, P4hb, Pacc1, Pbld1, Pccb, Pck1, Pcyt2, Pfdn5, Pgcka1, Pgk1, Pgrmc1, Pigr, Pisd, Pla2g1b, Plaat3, Plac8, Pld1, Plekhf1, Plpp2, Polr2f,
Pop5, Pparg, Ppargc1a, Ppp1ca, Ppp1cb, Ppp1cc, Prap1, Prdx2, Prdx4, Prelid1, Prp2, Prr15, Prxl2b, Psmb10, Psmb3, Psmb4, Psmb7, Psme1, Ptgr1, Rab11a, Rab11b, Rab5if, Rab8a, Rbck1, Retsat,
RGD1565157, Rhoc, Rnaset2, Rnf128, Rnf139, Rnh1, Rnpep, Rpl12, Rpl13a, Rpl39, Rps10, Rpsa, RT1-Da, RT1-DMa, RT1-DMb, S100a16, S100g, Sar1b, Scarb1, Scn7a, Scnm1, Scoc, Sdhb, Selenof, Selenop,
Selenow, Sephs2, Serf2, Sertad1, Slc13a2, Slc19a1, Slc25a10, Slc25a45, Slc2a2, Slc31a1, Slc35f5, Slc37a4, Slc39a4, Slc3a1, Slc40a1, Slc46a1, Slc4a4, Slc4a7, Slc5a1, Sod2, Sparcl1, Stap2, Stard10, Sub1, Suclg1,
Sulf2, Sycn, Tbca, Tes, Tfam, Timm10, Timm23, Tmbim6, Tmed2, Tmed4, Tmed7, Tmem14c, Tmem205, Tmem223, Tmem256, Tmem65, Tnfsf13, Trappc6a, Trir, Trpv6, Tsku, Tuba1b, Txn1, Txndc12, Txndc15,
Ubl3, Ubxn6, Ugdh, Ugp2, Ugt2b15, Ugt2b7, Unc5a, Upp1, Uqcc2, Use1, Usp3, Usp33, Vamp5, Vkorc1, Vnn1, Vps29, Wdfy1, Ybx1, Ypel3, Zbtb7a, Zfp36l1, Zg16
